Organism: Homo sapiens
Source: Enrichr library Proteomics Drug Atlas 2023
Set type: proteins whose abundance changes after treatment with a compound
Resource: https://www.nature.com/articles/s41587-022-01539-0

Up-regulated or higher (139):
ABCB11 ABHD12 ABHD17A ACTA1 ACTB ADIRF AGPAT2 AKT1 ALDH1A1 AOC1 ARHGDIB ARSD ASS1 ATP5PF ATP8B3 AXL BCL2L12 CARD19 CCDC158 CD320 CD81 CDC37 COL14A1 COL1A1 COMTD1
CPNE7 CRLF1 CSNK1G2 CTNNB1 DAP DNAAF5 DPP4 DPP7 DSTN DYSF EEF1A1 EEF1G EML3 EMP3 EWSR1 F2 F5 FABP5 FGB FHIT FN1 GALNT14 GCSH GLUL GPAA1
GPX4 GSTO2 HBA1 HEXD HSBP1 ICAM5 IDH3G IGSF8 KDELR1 KMT2B LPCAT1 LRPAP1 LZTS1 MBOAT7 MCFD2 MCOLN1 METTL26 MGMT MIF MOSPD3 MRPS18C MTFMT MXRA7 MYL9 MYO15B
NECTIN3 NFIB NR1D2 NUCKS1 OGDHL PCBD1 PLCD3 PLEC PLEK PLEKHN1 PLOD3 POLR2M POTEI PPP1R14B PRKAR1A PTDSS1 PTPRD PTPRF PTPRS QTRT1 RAP1B RHOD RNH1 RPLP0 RPLP1
RPLP2 RPS6KA4 S100A10 S100A3 S100A5 SARDH SELENOW SLC30A5 SLC38A5 SLC41A3 SLC4A11 SLC75A1 SORBS3 SPTBN4 STMN1 SUSD2 TAGLN TAGLN2 TGFB1I1 TGM2 TK1 TMEM205 TMOD2 TOMM5 TP53
TPM2 TPM3 TPM4 TPT1 TRIM29 TUBB UNC13D UNC93B1 UNG UQCRB UROS VMP1 VTN ZBTB38

Down-regulated or lower (143):
IER2, ZNF749, STK17A, FEM1A, PER2, ZNF397, GGNBP2, SGO2, NR1D1, ZFAND6, HSF2, SYTL3, SPIN4, RPAP2, CEBPB, ZCCHC9, ATMIN, PHF13, GPANK1, TNFRSF12A, RIBC2, DUSP11, HMGCR, PRF1, ARHGEF39,
GJC1, MKX, ZNF675, FAT1, AKIRIN2, CCDC59, OSMR, ZNF445, DNAJC15, ANGPTL4, AURKA, MLPH, NSA2, RTL6, PPP1R15B, TNS4, GMNN, ZFP36L1, SPRTN, CDC25B, KLF10, PLAU, IRX4, ZNF395, CDC7,
PRKCH, KDM4B, ZFP36L2, PRR3, ELF3, GDF15, BMPR1A, TGIF1, SCAND1, CHTOP, CDC42EP3, AMD1, ZNF814, PPRC1, KMT5A, RPF1, PDCD4, AREG, HES1, CDCA4, DBF4, N4BP2L2, SYF2, KCTD20, ZNF526,
ZNF555, UTP14A, BRF2, DDX56, ZFAND5, DUSP5, STIL, TRIB1, FEM1C, KLF2, MCM10, REST, RPL7L1, ATAD2, DEPDC1, LNX2, DERPC, CCDC137, ARID5B, SMAD1, THAP1, UGCG, CDC6, TULP3, RPS19BP1,
DEDD, FYTTD1, AUNIP, NFIL3, PRELID3B, MID1IP1, ZIC2, SPATA2L, PIMREG, KLF5, BMP4, FBXO5, ZNF593, CDCA7, EID2, CCNE2, ZNF57, SOX4, JAG1, LYPD3, WSB1, WDR25, TNFRSF21, G2E3, PDE4B,
ENKD1, MT2A, RESF1, JARID2, LRP6, TOB1, FBXO46, ZNF302, TIPE1, POLDIP3, MCL1, SURF6, FAM110A, ZNF770, DUSP6, NDFIP1, TNS2, ARHGAP11A

Gene list: PHA 767491
